Gene list: LGN Interneuron Gene Module PMID19638972
Species: Mus musculus
Database: Enrichr library HDSigDB Mouse 2021
Study: PMID:19638972
Set type: gene signatures collected for Huntington's disease research
Resource: https://www.hdinhd.org/

Genes (221):
Cntn4, Tal1, Mpp4, Macroh2a1, Chrna3, Tmem35b, Doc2a, Tm7sf2, Ndrg3, Pls3, Krabd3, Pcbp3, Calm3, Ergic3, Araf, Elovl1, Lhx1, Cachd1, H2az2, Syt4, Polr3h, Dtymk, Rundc3a, Kcnq5, Pde2a,
Pold2, Dnajc4, Macrod1, Foxg1, Clvs1, Numa1, Ptpa, Seh1l, Sgms1, Cdkl2, Txndc17, Tradd, Nanos1, Fgd1, Camk1d, Acot8, Wwc1, Farp1, Cacna1h, Syce2, C1qtnf5, Ivd, Tom1, Acvr2b, Klf7,
Baiap3, Dipk2a, Dclk1, Ninj1, Ppp1r1a, Uncx, Cyb561, Rrp1b, Ncdn, Rhbdd2, Zeb1, Rbm14, Ccnd2, Fads1, Polr3k, Lemd2, Schip1, Ints4, Tpp1, Spcs3, Mmp17, Tdrd7, Hif1a, Tacr3, Leprot,
Tmem150a, Tnfrsf21, Fkbp1b, Pla2g6, Epha5, Phc2, Trmt112, Efs, Trim2, Zswim6, Rock1, Ambra1, Gata3, Trpc4, Fasn, Mapre1, Aacs, Mpdz, Adcy8, Ids, Trip4, Smim14, Fgf14, Rbck1, Cgnl1,
Macir, Hdgfl3, Lifr, Gabrr1, Tuft1, Abhd4, Calm1, Cntn1, Ppt2, Cdh11, Adgrb1, Cuedc1, Plekha5, Desi1, Synpo, Tex2, Pom121, Thap7, Rit2, Ankrd44, Map6, Faap20, Pik3r1, Mapt, Cacna1d,
Hmgn3, Cabp1, Acsl5, Ift140, Mpg, Scgn, Slc46a1, Efnb2, Lrrc4, Tnnt1, Mab21l1, Tmsb10, Hexa, Capn6, Wnk4, Oxct1, P3h3, Lrrc1, Cetn3, Phip, Zfhx3, Bloc1s1, Bfar, Wtap, Pcbp4,
Nfatc2, Gabrr2, Pak2, Satb1, Mfrp, Slc25a51, Eepd1, Pdrg1, Cry1, Srebf1, Tmod1, Agtpbp1, Ibtk, Uri1, Clec16a, Shisa2, Gtf3c1, Sugt1, Rtn1, Cdc42se2, Atp2c1, Gadd45b, Flcn, Tubg2, Ubiad1,
Klf6, Eloa, Gria3, Chrna6, Tspan33, Gabbr1, Agfg1, Rdh5, Ddr1, Esrrb, Rprd1b, Ankzf1, Ccdc107, Pex6, Tcf4, Rbfox1, Rusf1, Otx2, Dpp7, Rgs2, Pitpnm1, Ski, Mybbp1a, Coro2a, Pbx3,
Cdhr1, Dmd, Stmn2, Polb, Carmil1, Usf2, Phldb1, Zmym6, Galnt7, Fabp3, Ctnnbip1, Ptprf, Cplx3, Calm2, Pde1b, Lgi1, Ttyh1, Slc35e4, Tmem259, Tmsb4x, Abcc8
